# Genes Up-Regulated In Genes Changed In HDACi 9B Treated Vs Untreated Friedreich Ataxia Patient Blood Cells GSE30933

Organism: Homo sapiens
Source: Enrichr library HDSigDB Human 2021
Set type: gene signatures collected for Huntington's disease research
Resource: https://www.hdinhd.org/

Genes (21):
- ACADVL (acyl-CoA dehydrogenase very long chain)
- ALG3 (ALG3 alpha-1,3- mannosyltransferase)
- ASPSCR1 (ASPSCR1 tether for SLC2A4, UBX domain containing)
- ATP13A1 (ATPase 13A1)
- CELF6 (CUGBP Elav-like family member 6)
- CNKSR3 (CNKSR family member 3)
- EXOC7 (exocyst complex component 7)
- FLAD1 (flavin adenine dinucleotide synthetase 1)
- LZTR1 (leucine zipper like post translational regulator 1)
- MBD6 (methyl-CpG binding domain protein 6)
- MED25 (mediator complex subunit 25)
- NAA10 (N-alpha-acetyltransferase 10, NatA catalytic subunit)
- NADSYN1 (NAD synthetase 1)
- RCN3 (reticulocalbin 3)
- RIPK3 (receptor interacting serine/threonine kinase 3)
- RNF123 (ring finger protein 123)
- SARS2 (seryl-tRNA synthetase 2, mitochondrial)
- TMEM175 (transmembrane protein 175)
- TMEM234 (transmembrane protein 234)
- ZBTB48 (zinc finger and BTB domain containing 48)
- ZGPAT (zinc finger CCCH-type and G-patch domain containing)

Study: GSE30933
